Gene list: GSE258991 5 V 0 ENZALUTAMIDE HUMAN
Species: Homo sapiens
Database: Enrichr library RummaGEO DrugPerturbations 2025
Study: GSE258991
Set type: genes differentially expressed after treatment with a drug or compound
Resource: https://rummageo.com/

Up-regulated or higher (803):
HINT3, TXNDC15, CPE, CTXN1, LAPTM4B, BICDL2, PITPNM1, KLC4, ZSCAN9, WNT9A, SEPTIN6, CCDC14, CDH18, TULP4, IGFBP3, ILK, DENND2B, SHTN1, PKN2, ATG3, MXRA8, ZC3H12A, AGPAT1, SPATS2, USP3,
BLOC1S6, CIMAP1B, PRSS8, EFNA4, GRB2, TMPRSS6, TUBB4A, TBX3, CATSPERQ, MB, C4orf33, COL5A1, RFX3, LDAF1, ZNF16, GDAP1, PLEKHB1, SOX4, GALNS, NAPEPLD, VGLL4, TRIQK, ARL3, KLHL24, PLXDC2,
ARHGAP35, ZFTA, DNAAF3, EGFL7, KDM6B, TRIM32, SRP14, MAGED1, CLDN15, ZNF385A, DYNLT3, SNX21, CASZ1, MAN1A1, GRAMD1C, TAPBP, ERV3-1, NUCB2, MYH14, DCPH1, ACD, SNAPC3, SEPTIN5, MKNK1, PBX1,
COLEC12, RNF225, SHOC2, CAMK1D, KIAA1586, MANEA, CCDC80, LYST, PIGX, SYT4, PLD3, AOC1, SP8, EFS, SCAI, FOLH1, GPR137B, POPDC1, RCAN2, SGCB, DNAJC4, ITPK1, BROX, TMEM144, PITX1,
SOAT1, PCDHB11, DDO, STAT5A, FSTL3, MPP3, DOK6, SLC60A1, DDX6, CD59, MKRN2OS, BCAM, DIDO1, MPND, ARHGAP27, TAPT1, SLC48A1, ST6GALNAC6, HOXC9, PIGU, SLC44A1, WWP2, AIF1, PCDHB10, P4HTM,
PLA2G6, KALRN, SH3BGRL3, TP53INP1, KCNU1, STXBP1, DYRK3, PIK3IP1, MATCAP1, LRP10, STAP2, TOR1AIP1, ENPEP, DTNB, FZD7, NBR1, NSF, MYH16, SUSD6, PADI2, ATP1B1, BBS2, DPY19L1, AKTIP, NEBL,
ABCG1, MYNN, SYCP2, PKP4, ZNF852, JUP, SNN, PHF21A, SLC9A1, LRBA, ELF3, HIBADH, PSME1, CRACD, KCNIP3, TNFRSF12A, TP53INP2, SLC25A29, RNF19A, RALGPS1, BRPF3, MACIR, RRAGB, ZNF181, HBP1,
SULT2B1, COL6A1, EFHC2, ARHGEF2, KRTAP11-1, PPARD, FRMD5, CD101, APP, ARHGAP5, MERTK, RIBC1, MANBA, PDE4DIP, MCTP1, KDM3A, SESN3, CRIP2, ZNF462, OGFRL1, ATG14, IL6ST, NCOA2, SLC12A7, OPTN,
PAPSS1, PCDH11X, PLCD1, CATIP, TMEM38B, RSRP1, EVA1B, LMO4, DAPK2, SMIM1, DDAH2, SPATA20, FLOT2, GNG13, CNGA1, HLA-E, ORAI2, PRR36, ZBTB43, MROH2A, PRAME, NATD1, SEZ6L2, DUSP12, COL6A2,
DYNLT1, UNC13C, TTBK2, ARNT2, MAPK8IP1, KCNH8, ABCC5, PREPL, CYB5D2, KLC3, TMEM181, TLL1, RAB17, TSPAN31, ISLR, CTSH, SVIP, CCNI, ARB2A, RAB30, MSRB2, MYL6, SPATA6, PCDHB5, SIGIRR,
KCTD17, HIVEP2, CPEB4, CD24, ZNF513, ARHGAP29, ZSWIM6, TSPAN3, SLC4A8, RORA, NCOA7, NUDT14, SELENOM, FAM174A, WNT5A, VWA2, PPP2R5B, LIMA1, HLA-DQB2, ERCC1, IFNGR2, SDC3, EPS8, RTN4RL1, TPD52L1,
PIK3R3, MMP24OS, DYRK1B, CASTOR2, MYB, PROC, PPP1R3F, MAP3K13, EFNA1, CCDC59, RBFOX2, XDH, MUC12, TXNIP, NFAT5, C1orf53, CCDC93, PODNL1, C1orf115, ACP3, RHBDF1, ATOH8, BCL9L, ZNF25, CCDC9B,
INPP5J, BTN2A2, ARF3, KAT6B, IL1RN, SEMA3F, NOL4L, CRYL1, PLGRKT, DNAJB13, MFSD6, PIGN, CBLN2, C18orf32, ATOSB, SNTB1, MYOM2, PCMTD1, HMGCS2, SCN2A, ALDOC, CREBL2, SLC30A10, ST3GAL1, DDR1,
TLE3, HCN4, PLA2G2A, ASAP2, IRF1, FBXL17, PEBP4, CRIPT, ZKSCAN1, TLCD4, MAGED4, ERBB2, EXPH5, SGPL1, IRX3, CIB3, AFF4, LRRN1, FOXO3, SMARCD3, LRP6, PCBD2, EXTL1, CLU, LRRC31,
ATP6V0A1, ERBIN, STAM2, SERF1A, ITM2C, B4GALNT1, GOLPH3L, C1QTNF6, CDH24, TMEM59, ZNF189, EPB41L1, GRIK1, TDRKH, EFNA3, NUMA1, PTPRF, MAP3K12, DEGS2, HMGN3, PDE6D, WDR26, RBM5, MAST4, DEAF1,
LMNTD2, ERLIN2, MARF1, ALDH2, GSTA1, ACKR3, CD82, ADGRG6, HSDL2, FTH1, CLCN3, CYP7A1, TSPAN15, CITED2, CDC42EP4, NCOA3, LUZP2, FN3K, UPK3A, DNAJB2, DGKA, TNFSF13, STRN3, FAM177B, ADAM10,
RNASEH2A, RDH10, TUSC1, NEDD9, KIF5B, CIRBP, ENC1, SYNRG, KRABD2, CCNG2, ADD3, TUBB3, CERS4, H3-3B, FAM149B1, SNX1, TRIM38, NAALAD2, CCNO, PLPP6, GABBR1, MICU2, COL5A2, FUT1, SOS2,
SCO2, LTB, MAN1A2, HSD17B14, TRIM45, USP25, PEX11A, GATA2, SERPINB5, SLFN5, DOP1B, AMIGO2, OCLN, KDM6A, CPNE3, ATP2B1, STAC, ZNF217, PARP3, PITPNM3, ZNF24, FSD1L, RBBP9, SPTLC3, RXRA,
TMPRSS11B, CLCF1, TENM2, STOX1, ARHGEF40, HADHB, SLC30A4, PACRG, IKBKE, ARHGAP12, TET2, RERE, DPYSL2, CYB561A3, USP11, ANXA9, NDUFB4, WBP1, ACADS, SYS1, EID2B, RFXANK, CYSRT1, SYTL2, ENO2,
HADHA, GNS, C1R, PXDN, NDUFAF6, PGRMC2, ST20-MTHFS, QSOX1, PBX4, TTLL13, CALML4, CASP6, KDM5B, RNF103-CHMP3, IFIT2, NFASC, TJP3, SQOR, RAB21, RBKS, METTL25, ZNF467, ITPR1, ARFGAP3, APLP1,
RHBDL2, MYLK, PLPPR2, CEBPA, PKIG, CSMD1, NCSTN, FIBCD1, MCC, GPD1, CLK3, PLCB4, LMNB2, IP6K2, CAPZA2, ENSA, NFE2L1, UBE2L6, MXI1, CYTH2, ARRDC3, AK7, PPCS, GALNT15, ECH1,
CCDC24, PCDH11Y, PIERCE1, ARMH1, TUBA1A, MYRIP, PINK1, LUM, MAP1LC3B, DOCK10, HFE, TIMP2, ARHGAP9, SPTAN1, LGALS8, CNTN5, LTC4S, IFTAP, DMTN, COPS8, SELENOW, ZNF687, MISP3, INSIG2, SORL1,
A4GALT, SFTPA2, MYH10, TLE5, ZNF627, GPR63, NPTN, CAMK2N1, RNF43, MMP16, BLZF1, NCAM2, ARHGEF17, CC2D2A, THRSP, SRR, STRBP, SRMS, PRAF2, ZNF138, RIOK3, TRPS1, PMS2, FAM111A, ZFP36L1,
MFGE8, CHRNA3, YPEL1, SMIM10L1, SERF1B, SHISA4, SLC41A2, ZC3H6, SDC4, SLC38A9, SUSD2, DEPTOR, PRKAR1A, SAT2, ESPN, TMSB4X, MAN2B1, PRKD1, IL32, PLCH1, MYEF2, ING4, CCNDBP1, OPRK1, ZBTB20,
CNST, RCOR2, CCDC87, ATP11A, ALX4, ENPP5, PKIB, C1QL4, KCNG1, RAB39B, HOXC13, GLIS2, SMAD7, CXXC5, IFI27L2, LRRC49, ANTXR1, CAPSL, LMBR1L, GDI1, CDH26, SMCO3, MIDN, C5orf24, PALS1,
HNRNPH2, CYSTM1, FAM47E-STBD1, CLSTN3, PIAS3, ZBTB3, ZNF585B, PHYH, STMP1, NOXA1, TMC4, TTC3, FNBP1, TP53I11, ABTB2, TMEM59L, SLC22A17, GMIP, RORC, KLHDC8A, SELENBP1, CDK8, FGF13, CHMP2A, PHF12,
MICU1, SERPINI1, UGT1A7, ZNF596, TNFAIP1, PRKN, CD63, SAMD11, CEP70, RALB, INTS8, FAM228B, EIF1B, OVOL1, PEX11G, ATP9A, SERINC3, LYPD6B, NIPSNAP3A, CCDC148, STXBP5L, MIEF2, RRAS, TM7SF2, GRIPAP1,
SMIM7, STBD1, TTLL7, SMAD3, GADD45G, PNRC1, TOR1AIP2, KRCC1, HACD1, LEPROT, SH3BP5, OGA, GPR137, HLA-B, GLYAT, RNF34, TWF1, AAMDC, AIG1, MIA3, SLITRK3, GRB10, MMP12, DDC, RILPL2,
MARVELD2, SPINT2, NLGN1, PBXIP1, BDNF, SEMA3C, PLAAT4, SYCE3, RNF6, VWA5A, TPPP, SLU7, SEMA6A, PRKAR2B, CCDC28B, MBD6, SACK1C, IER5L, HOMER3, PLA2G2F, KANK1, NME7, ZNF629, ZNF484, YPEL3,
PLEKHH3, CCDC186, AGPAT2, YPEL5, GPER1, SSBP2, CCDC78, REEP1, FAM229B, DECR1, CNTN2, NAMPT, ARHGAP32, RAB6A, DCTN2, IFT81, SAMHD1, STRADA, GULP1, SLC12A6, ZNF703, ITGB4, VTA1, DYNC2LI1, RIMS1,
ABCG4, AANAT, SKAP2, STK24, WDTC1, LRATD1, SERINC1, CTTNBP2NL, C5orf15, OSR2, ZNF292, CEP162, SEPTIN11, ZIC2, PKMYT1, EGLN3, ORMDL3, KIF3B, MDH1B, GASK1B, VBP1, TM2D1, TTC9, GPR160, LEF1,
COQ10B, GSTM3, THAP8, TMEM255B, LHPP, AGA, TSG101, APH1B, PLCB2, AGO4, HDAC5, SECISBP2L, PLEKHA2, ACAA2, MCF2L, JAKMIP1, PTK2, ZMYND12, BBS1, ID3, VCY1B, STAT2, KMT2E, HS6ST2, AIDA,
FOSL2, SAMD8, ID1

Down-regulated or lower (1166):
AADAT, AATF, ABCC4, ABCE1, ABHD11, ABHD2, ACAA1, ACACA, ACOD1, ACSL3, ACTL6A, ACTR3, ADAM7, ADAM9, ADH1B, ADH1C, ADISSP, ADPGK, ADPRS, ADRB2, ADSL, ADSS2, AEN, AFF3, AFG2B,
AFG3L2, AGAP6, AGPAT5, AGR2, AHSA1, AK2, AK4, AKAP1, ALDH1A3, ALDH1B1, ALG2, ALG3, ALPK3, ANAPC1, ANGEL2, ANKH, ANKRD29, ANLN, ANP32B, APEX2, API5, APIP, APLN, APOD, AREG,
ARFGEF3, ARHGAP15, ARHGAP26, ARIH2, ARL10, ARL2BP, ARSG, ASF1B, ASRGL1, ASXL1, ATAD2, ATAD3A, ATAD3B, ATF5, ATG4D, ATL2, ATP13A3, ATP1A4, ATP5F1B, AURKA, AXIN1, AZGP1, B4GALT1, BAG1, BCCIP,
BCL2L12, BDH1, BEND4, BHLHA15, BICD2, BIRC5, BKGD, BOLA2B, BOP1, BRI3BP, BRIX1, BUB1B, BZW2, C11orf24, C1orf116, C1orf21, C1QBP, C2orf72, C6orf132, C6orf52, C9orf152, C9orf40, CAB39L, CABP7, CACYBP,
CADM2, CADPS2, CALU, CAMK2D, CAMKK2, CANX, CAPN2, CBFB, CBR1, CCDC124, CCDC47, CCDC51, CCDC57, CCDC85B, CCDC86, CCM2, CCNA2, CCNB1, CCNC, CCNG1, CCNH, CCNI, CCNYL1, CCT4, CCT5,
CCT6A, CD320, CD47, CDC20, CDC23, CDC25A, CDC37, CDC42EP3, CDC45, CDC6, CDCA2, CDCA4, CDCA7, CDK1, CDK2, CDK4, CDKN3, CDV3, CEBPD, CENPA, CENPL, CENPM, CENPN, CENPX, CEP55,
CERS6, CFAP20, CFAP221, CFAP298, CHCHD3, CHCHD4, CHDH, CHKA, CHORDC1, CHRNA2, CIAO2A, CIITA, CILK1, CIP2A, CKMT1B, CLCN2, CLDN3, CLN5, CLN6, CLPP, CLUH, CMBL, CMC2, CNTLN, COASY,
COLGALT1, COMTD1, COPRS, COQ8A, CORO2A, COTL1, COX10, CPNE7, CPSF7, CREB3L2, CREB3L4, CRLF3, CRLS1, CRNKL1, CROT, CRTAP, CRYM, CS, CSNK1G3, CTPS1, CTSL, CTTN, CTU2, CUL1, CUL4A,
CUZD1, CXCL16, CYCS, CYP51A1, DARS1, DAZAP1, DBF4, DCAF6, DCLRE1B, DCUN1D5, DDB2, DDIAS, DDTL, DDX39A, DDX55, DDX56, DEFB132, DEGS1, DENR, DEPDC1, DESI2, DFFB, DGAT1, DHCR24, DHFR,
DHODH, DHRS7, DHX15, DHX33, DHX37, DIAPH1, DIAPH3, DIPK2A, DKC1, DLAT, DLGAP5, DLL3, DLX1, DMAP1, DMRTC2, DNAAF2, DNAJA3, DNAJC1, DNAJC10, DNAJC11, DNAJC2, DNAJC25, DNAJC9, DNASE2B, DNM1L,
DONSON, DPH5, DPP9, DSC3, DSG2, DTYMK, DUS3L, DUSP4, DUSP9, DUT, DYNC1LI1, DYNLL2, E2F1, E2F4, E2F8, EARS2, EBNA1BP2, EBPL, ECI2, ECPAS, EDEM3, EEF2KMT, EGFR, EHF, EI24,
EIF1AX, EIF2AK4, EIF3B, EIF3J, EIF3M, EIF4EBP1, EIF5AL1, ELAC2, ELK4, ELL2, ELOVL1, ELOVL2, ELOVL5, ELOVL7, ELP2, EMC8, EMG1, EMP2, ENDOD1, ENG, ENO1, ENOPH1, ENTPD6, EPDR1, EPRS1,
ERGIC1, ERI2, ERO1A, ERP44, ERVK3-1, ESRRA, ETF1, EXOSC3, EXOSC8, EXTL2, F5, FADS2, FAF1, FAHD1, FAM151B, FAM174B, FAM174C, FAM177A1, FAM76A, FANCB, FANCC, FANCI, FARSA, FARSB, FASN,
FBL, FBRSL1, FBXL5, FBXL6, FBXO28, FBXO38, FBXO41, FDFT1, FECH, FEN1, FKBP11, FKBP4, FKBP5, FLVCR1, FOXK1, FOXM1, FRK, FTSJ1, FXYD3, FYRD1, FZD5, G3BP2, GALNT15, GALP, GAMT,
GARS1, GCAT, GCFC2, GCLM, GCNT1, GCSH, GDI2, GEMIN5, GFM1, GGCT, GHRHR, GINS1, GINS2, GLO1, GLRX2, GLRX3, GMNN, GMPS, GNAI3, GNB4, GNMT, GNPDA1, GNPNAT1, GOLM1, GORASP1,
GORASP2, GOT2, GPATCH4, GPC6, GPD1L, GPHRA, GPN3, GPR158, GPR180, GREB1, GRID1, GRPEL1, GRPEL2, GRWD1, GSPT1, GSR, GSTO1, GTF3A, GTF3C2, GUCY1A1, H1-2, H1-4, H1-5, H2AC11, H2AC19,
H2AC21, H2AC4, H2AC7, H2AX, H2BC14, H2BC18, H2BC4, H3C7, H4C15, HACL2, HAGHL, HAUS1, HAUS5, HAUS7, HDAC2, HDGF, HEBP2, HERC3, HES4, HES6, HEXB, HGD, HGH1, HIPK2, HLF,
HMBS, HMG20B, HMGA1, HMGCR, HNRNPA2B1, HNRNPAB, HNRNPD, HNRNPF, HNRNPM, HNRNPU, HOMER1, HOMER2, HOOK2, HPGD, HPRT1, HRAS, HSF1, HSPA9, HSPB1, HSPD1, HTRA2, IARS1, IFRD2, IFT57, IGF1,
IGF1R, IL6R, IMP4, IMPA2, IMPDH1, INTS13, IPO11, IPO4, IQGAP2, IRAK1, ISOC2, ITPRIP, IVNS1ABP, JAG1, JMJD6, JPH1, JTB, KARS1, KCNMA1, KCNN2, KDELR2, KIF11, KIF14, KIF1C, KIF20A,
KIFC1, KLF15, KLF16, KLHL29, KLK2, KLK4, KLKB1, KNSTRN, KRT18, KRTCAP3, L3MBTL3, LAD1, LAMA1, LAMC1, LBR, LCLAT1, LDHA, LETM1, LIMCH1, LMAN1, LMF1, LMNB1, LMNB2, LNPEP, LONRF1,
LOXHD1, LPAR3, LRATD2, LRIF1, LRIG1, LRPPRC, LRR1, LRRC45, LRRC58, LRRC59, LSM12, LSM3, LSM4, LSM6, LTBP3, LY6E, LYAR, LYPLA1, LYPLA2, MAD2L1, MAF, MAFK, MAGOHB, MAK16, MALL,
MALT1, MAP3K19, MAP7, MAP7D1, MAP9, MAPK6, MAPRE1, MARS1, MARS2, MBOAT2, MCCC2, MCFD2, MCM4, MCM5, MCM6, MCM7, MCRIP2, MCTP2, MCTS2, MDC1, MED22, MEIS1, MELK, MEMO1, METAP1,
METAP2, METTL26, METTL3, METTL8, MFHAS1, MFSD2B, MIOS, MIPEP, MIS18A, MITD1, MKKS, MLEC, MLPH, MMACHC, MMP1, MOCOS, MOGAT2, MON1B, MPC2, MPHOSPH10, MPHOSPH6, MPHOSPH9, MPP2, MPST, MPZL1,
MRI1, MRPL11, MRPL12, MRPL18, MRPL23, MRPL3, MRPL32, MRPL37, MRPL4, MRPS11, MRPS15, MRPS17, MRPS18A, MRPS2, MRPS25, MRPS34, MRPS5, MSH2, MSH6, MT1X, MTA2, MTAP, MTCH2, MTCL2, MTERF3,
MTFP1, MTG2, MTHFD1L, MTHFD2, MTIF2, MTOR, MTR, MUSK, MVK, MYBBP1A, MYBL2, MYBPC1, MYC, MYCBP2, MYDGF, MYO1B, MYO5C, NAA10, NAA25, NAA50, NAAA, NAGA, NANP, NANS, NARS2,
NAV3, NCAPD3, NCAPG, NCAPG2, NCAPH, NCBP2AS2, NDC1, NDC80, NDFIP2, NDUFAF2, NDUFB10, NDUFV3, NECTIN1, NEDD4L, NEIL2, NEMP1, NFKBIA, NGLY1, NHERF2, NIP7, NKX3-1, NLE1, NOL11, NOLC1, NOP14,
NOP2, NOP58, NPC1L1, NPDC1, NPM1, NPM3, NSMAF, NT5C, NT5C3A, NT5DC3, NTHL1, NTMT1, NTNG2, NUDC, NUDCD1, NUDT16, NUDT19, NUDT8, NUF2, NUP210, NUP93, NUP98, NUS1, NXT1, OR10D3,
ORAI1, ORC5, ORM2, OSBPL8, OTUD6B, OTULIN, OTULINL, OVGP1, P4HB, PA2G4, PABPC4, PAG1, PAICS, PAK1IP1, PALS2, PAM16, PARD3, PARP1, PARPBP, PCDHB16, PCGF6, PCNA, PCYT2, PDCD11, PDCD2L,
PDE9A, PDHA1, PDHX, PDIA4, PDIA5, PDIA6, PDLIM5, PDSS1, PDXDC1, PDXP, PELO, PELP1, PER1, PERP, PEX10, PFN1, PGAM4, PGAM5, PHB2, PI4K2B, PIDD1, PIGW, PIGY, PIM3, PIMREG,
PINX1, PIR, PITHD1, PITRM1, PKMYT1, PKP3, PLIN4, PLK1, PLK2, PLK4, PLOD1, PLOD3, PLPP1, PLPP5, PLPP6, PMEPA1, PNKD, PNMA1, PNPT1, POLA1, POLE2, POLE4, POLR1B, POLR1F, POLR2H,
POM121, POM121C, POT1, POTEE, POTEF, PPA1, PPAN-P2RY11, PPIF, PPM1G, PPP1R14B, PPP1R35, PRADC1, PRAG1, PRAMEF13, PRAP1, PRDM9, PRDX4, PREB, PRELID1, PRIM1, PRIM2, PRKAR1B, PRKAR2A, PRKCD, PRKCI,
PRKDC, PRMT1, PRMT5, PROSER2, PRPF31, PRPS1L1, PRR11, PRR14L, PRR5, PRR7, PSAT1, PSD3, PSMA1, PSMB5, PSMC3, PSMD14, PSMD8, PSMG1, PSMG2, PSRC1, PTBP1, PTDSS1, PTGER4, PTGES2, PTGES3,
PTGFR, PTMA, PTPN18, PTPN21, PTPRJ, PTRH2, PUS1, PUS3, PUS7, PYCR1, PYCR3, PYDC1, PYURF, RAB27A, RAB32, RAB3B, RAB3D, RAB4A, RAB5IF, RAB6C, RAD18, RAD51, RAD54L, RADIL, RAI1,
RAMP1, RANBP1, RANGAP1, RARB, RASSF3, RBL1, RBM14-RBM4, RBM15B, RBM17, RBM28, RBM38, RCC1L, RCN1, RDH13, RECQL4, REEP4, REXO4, REXO5, RFC3, RFK, RFT1, RFX6, RHOU, RIPOR2, RMI1,
RNASEH1, RNASEH2A, RNF126, RNF168, RPF2, RPIA, RPN1, RPP40, RPS29, RPS6KA3, RPS6KA4, RPUSD1, RRM1, RRM2, RRP15, RRP1B, RRP9, RRS1, RSL1D1, RUNX1, RUSC1, RUVBL1, RUVBL2, S100A11, SACK1D,
SACK1F, SACS, SAP30, SAPCD2, SARAF, SART1, SASS6, SCAP, SCARB1, SCD, SCLY, SDF2L1, SEC11C, SEC22C, SEC24D, SEH1L, SEL1L3, SENP3, SERP1, SF1, SFXN1, SGK3, SH3D19, SHCBP1, SHLD2,
SHQ1, SHROOM2, SHROOM3, SIGMAR1, SIPA1L2, SKA1, SKA3, SLAIN1, SLC10A3, SLC16A1, SLC16A6, SLC19A1, SLC19A2, SLC1A5, SLC25A1, SLC25A21, SLC25A33, SLC25A37, SLC25A5, SLC2A1, SLC30A1, SLC35B4, SLC35D4, SLC35F2, SLC35F5,
SLC35G1, SLC37A4, SLC38A1, SLC38A2, SLC39A14, SLC39A4, SLC39A6, SLC41A1, SLC43A1, SLC45A3, SLC4A7, SLC7A1, SLC9A2, SMCHD1, SMCO4, SMG5, SMIM13, SMIM44, SMPD4, SMPDL3A, SMURF2, SMYD2, SNRNP40, SNRPA1, SNRPB,
SNRPG, SNX5, SOAT1, SORD, SPATS2L, SPCS3, SPDEF, SPIN4, SPINT4, SPPL2A, SPRYD7, SPSB1, SPTSSA, SRF, SRMS, SRPRB, SRSF2, SRSF8, SSBP4, SSR1, SSRP1, ST14, ST6GALNAC1, STARD3NL, STAT3,
STEAP3, STIL, STIP1, STK17B, STK39, STOML2, STRADB, STUB1, STX2, SUPV3L1, SURF4, SURF6, SYNCRIP, SYNGR2, SYTL1, TACC1, TAF4B, TAF5, TAGLN2, TAMM41, TAOK3, TBC1D1, TBC1D30, TBL1X, TBL2,
TBPL1, TCOF1, TCP1, TDG, TDRP, TEAD4, TERT, TEX2, TEX264, TEX30, TFAM, TFAP4, TFB2M, TFRC, THAP4, THEM4, THEM6, THOC1, THOP1, THSD8, THUMPD1, TIMCC, TIMM13, TIMM23, TIMM44,
TIMM50, TIMM8A, TIMMDC1, TIPE2, TJP1, TKT, TLCD3A, TLNRD1, TM4SF1, TMA16, TMED2, TMED9, TMEFF2, TMEM164, TMEM167A, TMEM192, TMEM201, TMEM268, TMEM33, TMEM52, TMEM64, TMEM79, TMEM87B, TMEM97, TMPO,
TMPRSS2, TMTC2, TNFAIP8, TNFRSF19, TNK2, TOMM20, TOMM40, TOPBP1, TOX4, TPD52, TPM1, TPX2, TRA2B, TRAM1, TRAP1, TRIB3, TRIM14, TRIM27, TRIM33, TRIM36, TRIM47, TRIM68, TRIP13, TRIT1, TRMU,
TRPM8, TSKU, TSR1, TTC27, TTF2, TTK, TTLL12, TTLL2, TTR, TUBA3D, TUBB, TUBG1, TUBGCP3, TUT7, TWNK, TXNDC12, TXNDC5, TXNL4A, TYMS, UAP1, UBE2E2, UBE2G1, UBE2G2, UBE2J1, UBE2S,
UBE3C, UBE3D, UBIAD1, UCHL5, UCK2, UGDH, UGT2B28, UHRF1, UHRF2, UMPS, UNG, UNKL, URB1, USP13, UTP15, UTP18, UTP20, UTP6, UXT, VARS1, VDAC1, VDAC3, VGF, VMP1, VRK1,
VSX1, WDR3, WDR4, WDR43, WDR5, WDR55, WDR62, WDR82, WNT7B, WTAP, WWC1, XPOT, XRCC2, XRCC3, YBX3, YDJC, YES1, YIF1A, YOD1, YWHAH, ZBTB10, ZBTB16, ZC3H14, ZC3HAV1, ZCCHC2,
ZDHHC9, ZMYND19, ZNF367, ZNF385B, ZNF485, ZNF511, ZNF560, ZNF587B, ZNF639, ZNF787, ZNG1E, ZNG1F, ZP3, ZPLD1, ZWILCH, ZWINT
